Organism: Rattus norvegicus
Source: Enrichr library DrugMatrix
Set type: genes differentially expressed in rat or human cells and tissues after a compound
Resource: https://ntp.niehs.nih.gov/drugmatrix/

Up-regulated or higher (326):
Sec11a, Use1, Cyp51, P4hb, Galnt11, Selenop, Folr1, Atp5pb, Ndufb11, Washc3, Acadm, Rpl10a, Uba2, Srsf5, Tbce, Npc2, Prdx1, Pnp, Gnb1, Cpa3, Rab11fip5, Ppp1cb, Hipk1, Sft2d2, Cox18,
Lamtor2, Prodh2, Rbpms, Epb41l5, Rab5if, Slc38a2, Tfrc, Ces1c, Msrb1, Dnpep, Mrps23, Zfp36l2, Ehhadh, Nnt, Hnrnpk, Rnf128, Crym, Eps8, Selenof, Rpl39, Cxcl11, Hprt1, Fem1b, Gda, Alas2,
Slc4a4, Ddx27, Kgd4, Serbp1, Cib1, Golga7, Chd1l, Dcxr, Gc, Rps15, Plac8, HIAT1, Man2c1, Cept1, Pcbp1, Cert1, Sephs2, Abcb6, Nme1, Inmt, Ece1, Adora3, Vps29, Arf4, Sctr,
Cxcl10, Emc3, Eif3h, C5h1orf210, Minpp1, Rpsa, Tnfrsf12a, Rps11, Gars1, Prps1, Ctsl, Hspe1, Tmem51, Timm23, Fbln5, Uso1, Ppp3r1, Mrpl16, Jade1, Slc6a18, Pgk1, Acly, Lsm14a, Glyatl2, Cpeb4,
Aldh3a2, Gsta3, Nherf1, Npm1, Cdc50a, Cyp4a8, Wbp2, Rab11a, Tspan12, Wls, Fkbp5, Rpl10, Rnf19a, Uty, Adi1, Cyp2c6, Ctsf, Mtmr11, Ankrd37, Auh, Marchf6, Dennd5a, Tns1, Dram2, Papss1,
Arl6, Tmem256, Dpp7, Cth, Eif5, Cdv3l1, Haao, Plekha1, Pnrc1, Hrg, Pnrc2, Lrpap1, Churc1, Slc37a4, Hao2, Grpel1, Atrnl1, Mat2b, Eif5b-ps1, Epcam, Bckdhb, Slc22a1, C1qc, Tubb4b, Bcap31,
Mrfap1, Ccn2, Nedd4l, Dlat, Cmbl, Cnppd1, Psmc2, Ccng1, Fxyd2, Bpnt1, Cdh1, Rpl23, Ammecr1l, Pyroxd2, Maf, RGD1561181, Hypk, Cstb, Cebpd, S100a9, Upb1, Rpl12, Golga4, Adss2, Arfgap3,
Acsl4, Ccni, Hadh, Dstn, Prph, Sltm, Txnip, Gamt, Alb, Hmgn1, Acy1, Rbm39, Cyb5a, Igfbp3, Nlgn2, Acss2, Etnk1, Smad4, Popdc2, Slc22a18, Apoe, C18h18orf32, Fgl2, Snx3, Cltc,
Ren, Nup153, Trappc6a, Atp5mc2, Ndufa5, Cbfb, Lrp2, Lgals3, Rps6, LOC120102456, Dhtkd1, Tgoln2, Pum2, Acsm2, Ivns1abp, Sesn1, Apoc1, Hadhb, Nipsnap1, Gdi2, Cyp2e1, Rho, Ldhal1, Pawr, Irak2,
Ptcd3, Glod5, Ubl3, Ndel1, Cubn, Atp1b1, Bkgd, Dcn, Tmlhe, Pah, Tacr1, RGD1564906, Hp, Ddc, Tagln2, Slc40a1, Mmp2, Myh9, Mccc1, Glul, Fhl1, Ube2b, Psmb7, Cand1, Gstp1,
Stat3, Fgf9, Decr1, Acaa1b, Resf1, Maf1, Furin, Stradb, Acsl3, Cnot8, Tmed10, Higd2a, Alad, Rheb, Rhoc, Rps10, Impact, Ybx3, Sft2d1, Agxt2, Psph, Herpud1, Sccpdh, Uqcrc2, Itprid2,
Ubr5, Adamts1, Dync1i2, LOC685548, Scnm1, Arl8b, Fahd2a, Tmed9, Rpl32, Pgrmc1, Stard7, RT1-Da, Rarres2, Pck1, Gsta2, Mgat4b, Sub1, Snx2, Tmem252, Srsf11, Tpt1, Cxcl12, Ankrd10, Ezr, Aifm1,
Dab2ip, Map3k12, Anxa1, Slc25a33, Pnpla2, Hspa8, Cfl1, Vkorc1, UGT1A6, Ephx2, Atp6ap2, Fbxw11, Acsl1, Bsg, Taf11, Ppp2r1b, Ahcy, Rnf5, Psma1, Col4a5, Slc2a2, Fth1, Sult1e1, Gpx3, Uhrf2,
Ppp2ca

Down-regulated or lower (274):
Cmpk1, Atp6v1a, Nudt16l1, Bckdk, Plpp3, Vdac2, Snw1, Isg20l1, Mag, Rhot1, Rida, Hspa4, Slc6a8, Nudt4, Pkig, LOC103690178, Tmem150a, Rps19, Clpx, Mogs, Slc22a2, Prkg2, Dus1l, Lactb2, Rnf10,
Map2k5, Cycs, Calb1, Pgap6, Osgin1, Pdzk1ip1, Scamp2, Crtap, Aadat, Podxl, Rab29, Septin4, Cotl1, Rab17, Fam20c, Vps25, Nme3, Mcee, Dao, Camk2n1, Pklr, H1f0, Gyg1, Crat, Fbxo9,
Nme2, Eci3, Eef2, Cx3cl1, Plau, Ctsh, St3gal6, Nr2f2, Tmem147, Grhpr, Etfb, Slc45a3, C1qbp, Elovl1, Prpf6, Umod, Bach1, Immt, Gatm, Ywhag, Fbxw5, Mrps18a, Igsf11, Trappc1, Kcna2,
Sparc, Tsc22d1, Iah1, Isyna1, Lage3, Prdx2, Wsb2, Gabarap, Mrpl41, Pecr, Chchd3, Hsbp1, Cxxc5, Sar1b, Galnt2, Apoo, Cmtr1, Wfdc2, Psma4, Pth2r, Akr1b1, Spp1, Slco1a1, Igfbp5, Sostdc1,
Eef1b2, Rreb1, Ehd1, Tmem50b, Txn1, Nedd8, Cbx6, Defb1, Sars1, Slc12a7, Mesd, Atg101, Cpd, Cul3, Nit1, Ak3, Btg2, Atp5f1a, Nek7, Tmem126a, Mrpl42, Mfge8, Dync1li2, Tsen15, Echs1,
Rps17, Ndufa3, S100a16, Chpt1, Mdh2, Gbe1, Ptgds, Slc19a1, Tff3, Atp6v0e2, Fyttd1, Araf, Abhd14b, Rps3a, Fmo3, Nomo1, Sypl1, Mrpl28, Suclg1, PTHR1, Slc22a12, Slpi, Csde1, Adamtsl4, Ddx6,
Hmgb1, Wdfy1, Anapc5, Btf3, S100a1, Tmem183a, Slc25a25, Rpl29, Txndc15, Tm9sf2, Idh3g, Ncln, Micos10, Spp2, Cbs, Fuom, Lamp1, Slc3a1, Sumo3, Pgam1, Src, Ninj1, Prlr, Sptbn1, Prelid1,
Bola1, Acadvl, Amfr, Laptm4b, Ptpa, Fam98a, Ibsp, Ndufs7, Slc25a10, Armc10, Espn, Gk, Dgkg, Dusp7, Slc7a12, Dusp3, Hdip1, Sdcbp, Ciapin1, S100a4, Sert1, Cltrn, Dalrd3, Clta, Pts,
Faap24, Atp5po, Id2, Smad5, Ube2z, Pccb, Retsat, Coa5, Apcs, Cpq, Brk1, Irf2bpl, Sat2, Nat8f3, Ybx1, Dio1, Uqcrh, Mpc1, Anp32a, Dpp4, Mrps5, Egf, Mgat3, Ddit4l, Galm,
Fbp1, Fam120a, Tspan3, Ptpro, Sgta, Ptprj, Mrps33, Luc7l2, Eln, Tmed7, Cisd3, Ndufb8, Adprs, Ip6k1, Thada, Cuta, Lyrm1, Fmc1, Abca2, Atp5mc3, Cox7b, Atp5f1c, Msl2, Pnpt1, Sdhd,
Gstt3, Grn, Ldhd, Atp6v1h, Ran, Sod1, LOC302085, Ggh, Pgcka1, Usp7, Psat1, Cisd1, Mpp1, Ppp1r1a, Itgb1, Tcp1, Nap1l4, Glyr1, Akr1a1, Srrm2, Mmp14, Kiaa1191, Copz1, Xylt1

Gene list: Phenylbutazone-368 mg/kg in CMC-Rat-Kidney-5d
